Silenced gene: DOK3
Species: Homo sapiens
Database: CM4AI KOLF21J CRISPRi Gene Perturbation Atlas, Harmonizome

Up-regulated genes (223):
ABCB11, ACAN, ACE2, ADAMTS14, ADAMTS2, AGO4, AKAP9, ALDH3B2, AMBP, AMMECR1L, ANGPTL7, ANKFY1, ANKRD53, ANXA10, ANXA4, APLNR, APOBEC4, APOL3, APOL4, APOOL, AQP5, ASCL2, ASCL3, AVPI1, BCO1,
BDNF, BEST2, BTC, C10orf62, C1orf21, CA9, CACNG1, CAPRIN2, CCDC177, CCDC27, CCDC93, CCK, CCL19, CD14, CD8A, CDHR1, CEACAM20, CENPE, CFL1, CHRD, CHRNE, CIBAR2, CIMAP2, CLEC6A, CNOT6L,
CNTN6, CPA2, CREB3L3, CST7, CTSL, DAND5, DDX27, DHH, DIO1, DNAH17, DNAJB14, DYRK3, EDAR, EFCAB3, EFR3A, EIF3I, ELSPBP1, ERH, EXOC3L1, FAM174B, FAM177B, FAM186A, FAM186B, FAM209A, FBXO47,
FCN3, FDPS, FGF9, FRMD7, GABRG1, GGT5, GK3, GLT6D1, GNAI2, GNB3, GOLGA6L4, GOLGA7B, GPAA1, GPR37L1, GPR62, GPX5, GRHL3, GRXCR2, GSTA1, GSTT2, H2AC1, H2BK1, H3-5, H4C6, HAO2,
HAUS1, HIGD2B, HLA-DQA2, HORMAD2, IFNK, IGFBP7, IP6K3, ISL1, ISLR, ISX, IVL, KISS1, KL, KLHL25, KLHL33, LBX2, LCN9, LGALS12, LIG4, LMOD2, LRFN5, LRRC15, LRRC53, LTB4R2, MAP3K7CL,
MAPK6, MBOAT4, MEIS1, MPP4, MR1, MS4A4A, MS4A5, MSANTD4, MYLK2, NAMPT, NCF1, NPC1L1, NPIPA8, NPIPB9, NTRK1, NTRK2, NUTM2A, ODC1, OGFOD2, OR3A1, OR4D9, OSR1, P2RY6, PCDHGB1, PITX3,
PLEKHD1, PLG, PNPLA1, PPEF2, PRM1, PRR4, PRSS36, RAB11FIP2, RAD9B, RASSF10, RGPD4, RPL27, RPL7A, RTL9, RXFP2, S100A6, SCCPDH, SCN10A, SEC14L6, SEMA3G, SF3B6, SINHCAF, SLC34A1, SLC36A2, SLC46A3,
SLC47A1, SLC6A13, SLC6A18, SLC8A1, SLITRK1, SLX1A, SMIM29, SP5, SPATA46, SPDYE5, SPMIP10, SSTR5, ST18, STAG1, STARD6, STRIP1, STRIT1, SUN3, TBC1D28, TBCB, TCTN2, TDRD10, TEX55, THOC6, TMEM109,
TMEM141, TNFAIP1, TNFRSF1B, TRAFD1, TRIL, TRIM7, TRMT11, TRPM5, TSPAN32, TTC36, TUBA3E, TUBGCP3, TYW1B, UBA52, UROC1, USH1G, WFDC1, XRCC6, YIPF7, ZAR1L, ZNF468, ZNF503, ZNF556
